Organism: Homo sapiens
Source: Harmonizome dataset LINCS L1000 CMAP Chemical Perturbation Consensus Signatures
Set type: small molecule perturbation
Association: gene-small molecule associations by differential expression of gene following small molecule perturbation
Measurement: gene expression by L1000 assay

Increased expression (271):
PEF1, MSRA, CCR2, EYA3, GIMAP5, CCR5, TAS2R14, EIPR1, FAM50B, CPA3, PSMB6, LUZP2, ANAPC13, CXCR6, OR52A1, HAUS5, PUM1, NEU3, ACOT13, PFN1, CFAP74, KDM8, SIRAL2, ORAI3, TBCB,
UBE2I, BTN2A2, FAIM, ENOSF1, TDRD12, PSMB3, ACVR2B-AS1, CYTIP, ETV1, RALB, BEX1, NXF2, NR1H3, RSL1D1, SRRM1, LASP1, KCNJ2, LINC00339, FAM32A, GIMAP4, IDO1, WASHC5, GDI2, PSME3IP1, CPEB1,
GIGYF2, RFX3, FADD, ARL3, MYL6, APIP, P2RY13, UBE2J1, MXRA8, RARS1, ZNF302, ZNF154, EIF3I, CBLN1, PIK3C3, VPS35L, NDUFB2, SLC20A2, MCTP1, NDUFS4, SNU13, FCAR, PDCD5, CCL19, MEFV,
ITFG1, NUP205, PTPN12, WIPF1, TMEM258, SPAG7, FMO4, INA, TCERG1, ELOB, ASPH, MRPS18B, CSN2, NDN, SAMSN1, PRPSAP2, APOL1, TRIT1, PRPF38B, HTN1, QDPR, ALX1, MMACHC, MSH3, BMX,
TMEM248, GABRG2, CD63, S100B, GDF5, ZNF280A, SLC12A3, ZMYND11, ENTPD1, PCBP2, SLAMF8, TRIM44, TFEC, BTN3A2, BTN2A1, NF1, CSF2RB, CEBPD, POU4F2, MSRB1, CEP41, TMEM204, MAP2K6, CLIC2, CFL1,
RAB1B, MRAP, SIK2, BEND5, OR5I1, MITF, ARHGAP15, KRT10, CEP170, ATG7, ACKR2, KCTD20, GLMN, ARHGAP24, MANEA, PDE3A, RPAP3, COX10, SH3GLB1, SIRPG, GIMAP6, SCD5, OLAH, EXOC2, PLSCR4,
SLC8A2, GATAD1, CYP2B6, DLGAP1, NIPAL2, RASA4, MARK1, MRPS34, ACYP2, PPP1R11, FLI1, TMEM43, SYNRG, SPG21, IL16, PFDN5, PARL, COPS6, GTF2H1, CDC5L, COPZ2, ATF6, WDR45B, YWHAH, SELP,
CLEC4A, CSN1S1, FLOT1, OR7A5, FAM114A1, RERGL, MYLK, MRPL11, FEZ2, SLC2A3, SLCO2B1, COMMD9, RIPOR2, STAT5A, DYNC1I2, RTF2, PSMD7, RPL27A, IL33, DCTN6, MPL, SNRNP40, WHR1, PMF1, PSMA7,
EIF3K, PSMB2, LXN, HDHD5, SCAMP1, CAPN7, HOXB3, ABLIM3, FTSJ1, FNTA, FOLR2, DR1, PRCP, MBD4, SH3GL2, C1RL, MNDA, MCM2, ANP32A, PGGT1B, AGK, ID1, MAGEA12, DENND2D, TPBG,
SEM1, MAPK14, DGCR11, SF3A3, MAGEA3, BRD3OS, SSR2, NELFE, ITPR1, C3AR1, PLCB4, IFNA7, MTARC1, NRN1, IRAK3, KIR2DL4, GSE1, STAB1, HES1, TARBP2, PID1, GPR52, NUBP1, ST3GAL5, CUL4A,
DYNC1I1, HOXB6, OTUB1, IFT38, LRRC61, CPN1, ATAD2B, TRIM27, HOXB2, GABPA, FKBP15, ZC3H7B, TPRKB, CPED1, SCARF1, P2RY14, MYO7A, AIM2, CDIP1, STOML2, IFNA6

Decreased expression (229):
TMSB10, RPIA, RBM38, PIN1P1, FNDC8, EPB42, IFNW1, CCDC70, ATP6V0B, COLQ, ARHGAP4, GCM1, TPSD1, BRDT, DDX4, MXRA7, ST6GALNAC4, PPP2R3B, DHX34, COLGALT1, SLC38A1, OPLAH, NKX3-1, BRINP3, HAND2,
KLK11, SLC25A31, RHBDD3, JTB, GRK1, MAPKBP1, TMEM74B, TACR3, LGALS3, NEDD9, FOXJ3, FBXO24, ECM1, CHD1, ATOSB, FOLR3, FZR1, CDS1, PPP6C, DCAF4, AHSP, ADIPOR1, WDR62, PHF7, TOP6BL,
UBQLN3, STK3, PRSS50, MN1, HOXD3, GUCY1B2, LTK, SLC1A5, TEX14, OR1A2, ANPEP, NSMF, NPTX2, LCN1, ARL8B, CLOCK, ZNF556, PLLP, SLC6A4, PGK2, TSSK1B, LFNG, SLC9A2, USP4, XPO4,
SH3GLB2, TM4SF5, OXCT2, MICALL2, RBCK1, RGS14, KLHL25, TMPRSS2, DNAH17, PSME4, SYTL2, ARHGAP28, MAFK, TRAPPC8, LIM2, BEST1, SORL1, NR2E1, POPDC2, UROS, CLPB, MAP3K3, DNASE1L2, TNFSF9, SPI1,
PLCB1, PDGFA, ASCC2, ACTL7B, ADGRB1, CD70, MSLN, FZD3, GID4, TRIM15, DOK3, NPPC, TMEM59L, TSSK2, PCDHA10, ADAM2, NOL3, H2AC6, ICAM5, KLK10, G3BP1, EXPH5, MED4, ASB6, LIMD2,
ACSL3, ZNF606, ZNF350, SERPINB13, DNTT, POLG2, SST, BCAS3, FAM53B, PPP1CC, TSKS, HOXD12, ADAP1, PDZD2, KCTD17, FDPS, IDUA, PDGFB, PLXNB3, SLC68A1, MYH7, PITX3, MMP17, LDHAL6B, MICB,
ADAM29, TH, ETV2, MAP4K2, IL9, ESRRA, XPO1, RBFOX1, EMX2, SLC35D1, IFI27, DDN, DNASE1, SH3GL3, SLC6A8, CATSPERZ, KLK14, TMEM160, WNT7A, NMRK2, SEC14L4, RBMXL2, RANBP6, ERCC2, GALR1,
DOC2A, FGF18, FLAD1, KLK2, GMPR, PKIA, PDZD7, IDH3A, RUNX3, PRM2, TRPM8, ZNF79, HSD17B2, CEBPA, AVP, CLIC3, ANKRD1, ZNF468, CD79A, PCDH1, IL13RA2, CCNT1, TIMM44, MARK2, STARD7,
MYL2, ZDHHC13, ABCA12, ENDOG, CNNM4, SULT1C2, LZTS3, GUCA1A, DUX4L8, PPP6R1, CHODL, KDM4A, PRM1, DNA2, CRCT1, SMPD2, MROH7, GDPD3, RNF216, ATXN2L, CARM1, EGR1, ENTPD5, APEH, MARCHF6,
HKDC1, PHKG2, ADGRB2, NAA16

Set: BRD-K77401804
